Ddx3X Degron Covering Variants GSE157063 3
Homo sapiens, Enrichr library RNAseq Automatic GEO Signatures Human

Study: GSE157063
Set type: genes differentially expressed between conditions of a GEO RNA-seq study

Up-regulated or higher (250):
ABL2, ACAP3, AEN, AFG3L2, AGAP6, AJUBA, AKAP17A, ALOXE3, AMOTL2, ANKLE2, ANKRD13A, AP3D1, ARAP2, ARRDC3, ARRDC4, ATAD3A, ATAD3B, ATF3, ATF4, AUP1, AXL, B4GALT2, BAG1, BCAR1, BCAR3,
BIRC3, BOP1, BRD2, BRIX1, BRPF1, C19orf48P, C3orf38, CCDC112, CCDC137, CCDC50, CCDC59, CCDC88C, CCN1, CCNL1, CD55, CDC25A, CDC37L1, CDC42EP1, CDV3, CEBPZ, CELSR3, CLCF1, CLK1, CLK4, CLUH,
CNN3, CPA4, CRY1, CSNK1E, CSRNP1, CTNNAL1, CXCL8, CYLD, CYP1A1, DDAH1, DDX21, DDX3X, DDX60, DGKD, DHX30, DNAJC25, DNTTIP2, DUS1L, DUSP14, DUSP5, DVL1, DYNLT2, E2F4, EGR1, EIF5,
ENTR1, EPC1, EPHA2, ETS1, F3, FAM133B, FAM53C, FHL2, FOSL1, FXR2, GADD45A, GADD45B, GEM, GJB3, GOLGA2P7, GORAB, HBEGF, HDAC9, HSPA14, IFI6, IFIT1, IFIT2, IFIT3, IFRD1, IL6R,
IQCB1, IRAK1, IRF2BP2, IRS2, ISG15, JUN, KCMF1, KHDC4, KIFC3, KLF10, KLF11, KLF4, KLF5, KPNA4, KRT80, LAMB3, LARP1B, LATS1, LTN1, LYAR, MAFF, MAFG, MAK16, MBP, MCMBP,
MED26, MLH1, MTRR, MXD1, MYC, NBL1, NEDD4L, NF2, NFKB1, NFKB2, NFKBIB, NIFK, NOCT, NOL6, NOP58, NT5E, NUP98, OAS1, OAS3, OASL, PAK1IP1, PALB2, PARD6B, PARP12, PCF11,
PCGF6, PDLIM2, PEA15, PIEZO1, PIM3, PIP5K1A, PISD, PITHD1, PKN1, PLA2G4C, PLK2, PMAIP1, PNMA1, PNPT1, POLR3E, PPIF, PPP1R14B, PPP1R15A, PRPF38B, PRPF4, PSMC3IP, PTBP2, PVR, RBM39, RELB,
RHBDD2, RIOK3, RNF166, RRP12, RSRC2, RUBCN, SAMD4A, SBDS, SBDSP1, SCRIB, SDC4, SEH1L, SESN2, SH2D5, SHB, SIK3, SLC25A25, SLC35F2, SLC3A2, SLC7A5, SLK, SNAPC1, SNHG32, SPAG9, SPINDOC,
SPTY2D1, SRSF7, SRXN1, ST7L, STAT1, STC2, TDG, TENT5B, TERF2IP, TFE3, THUMPD2, TIMM44, TIPARP, TJAP1, TLK2, TNFAIP3, TNFRSF12A, TNIP2, TOMM40, TRA2B, TRAF1, TRIB3, TRMT13, TRMT6, TRPM2,
UBA2, UBC, UBE2D3, UGCG, UPP1, URB1, USP1, USP36, USP43, VGF, WASH7P, WDR43, WTAP, XPO6, YOD1, YRDC, YTHDC1, YY1AP1, ZBTB2, ZC3H15, ZNF317, ZNF554, ZNF768, ZNF777, ZZEF1

Down-regulated or lower (250):
MAN1A1, RBL2, NUCB1, VSNL1, IL17RD, RAB5B, CDC25B, TP53INP1, WDR54, GAPDH, CLMN, WNT16, PPP2R5D, CHD6, ARL6IP5, PFKFB4, SKAP2, LITAF, GOLGB1, ELMO3, DLGAP5, SLC27A1, KITLG, BMP4, SLC38A2,
BNIP3L, LGALS1, DGKA, GLG1, KLF12, GABARAP, SMARCA1, GPSM2, AGO1, BTBD3, COPG2, TRIM32, TMC6, ZNF704, CRYZ, SCNN1A, MSI2, SNTB2, DDIT4, IDH1, PHF6, PTGES, MIMS2, AP3B1, PRAME,
TP53I11, PLEKHB1, CEMIP2, REEP3, CAPN1, TMEM63B, LTA4H, CALR, REEP6, BBX, PRR11, ATP2B4, AHNAK2, H3-3A, ATF7IP, CAMK2D, ABLIM1, SCD, KIAA0040, PPP3CA, HSPB1, SNCG, TUBA1A, SCP2, DCAF11,
RNF141, AC254952.1, CTNND1, SH3BGRL, KNL1, MKNK2, CXXC4, IDH2, MVP, SESN3, SLC5A3, KLK7, KLHL36, KANK2, PIK3R1, PAPSS1, RPS6KA2, MINDY2, ZBTB20, SYNE2, FDFT1, EIF4EBP2, PTMA, IQGAP1, CALD1,
CFL1, ALDOC, GDF15, AGPAT1, SORL1, SLC1A3, AHNAK, JAK3, LHPP, MLEC, CALCOCO2, HEATR5A, WASH5P, NDRG3, SLC37A4, MAVS, BCL6, ITM2C, PRSS8, PDCD4, GTF2IP4, FAM168A, RFX5, GSN, RIMS3,
VPS13D, PFKM, MEF2C, ISYNA1, TKT, SCD5, CBX5, FDXR, HMGB3, KDELR3, MARCKSL1, TOP2A, CLDN4, ATRX, MAML2, CRIP2, DUSP6, CSPG4, CAT, DPY19L1, RAB3B, NEURL1B, CPS1, RASSF2, PLD1,
SEPTIN3, CNN2, KLHL24, FAM114A1, CTC-360G5.8, LANCL1, ADD3, CD9, SDHA, PBXIP1, SLC25A23, EHF, BRK1, NUCKS1, ESRP1, PNRC1, TIPE1, KREMEN1, TNRC6B, LRBA, PCYOX1, TTC39B, NIPSNAP1, ARF3, FADS1,
VCAN, ZMYM3, SP1, NDRG1, LPP, ELF3, RBBP7, KIF14, CALM3, CENPF, WLS, CRABP2, SLC44A1, HSD17B4, UNC45A, DPYSL2, RTN3, PSME1, TRIM2, SEMA3A, ZBED6, ASPM, PLOD1, KIF20A, STRA6,
ACO1, SOX4, ETFB, MBNL2, JCAD, HSPA1B, ARHGAP18, APEH, SERPINB5, DNAJC22, SLC26A2, CPOX, AIF1L, TIAM1, ETV1, GM2A, CDC42BPA, KRT19, STMN1, ID3, ARL6IP1, FAT1, PTMAP5, PGK1, DAZAP2,
MAPT, NQO1, CYP24A1, ANXA6, UBB, CYB5B, ATP5MC2, EPB41L1, PDLIM5, PGPEP1, JUP, ID1, FBXO2, HMG20B, ECI2, ANP32E, CMTM7, RAB11A, GPR162, TUBB, VPS13C, SCRN2, PGM2L1, ANXA1, PDE4B
